# Dorzolamide (hydrochloride)_HS-578T

Organism: Homo sapiens
Source: Harmonizome dataset Tahoe Therapeutics Tahoe 100M Perturbation Atlas
Set type: drug perturbation
Association: gene-drug perturbation associations by differential expression of gene following drug perturbation
Measurement: gene expression by RNA-seq

Dorzolamide (hydrochloride) perturbation in HS-578T cell line (Tahoe Therapeutics)

Increased expression (100):
PABPC1, TM4SF1, EIF1, NPM1, STC1, CALM1, PALLD, VIM, ICAM1, GOLGA4, RSU1, PDLIM5, WWTR1, ST3GAL1, MT1X, TFPI, TAF1D, INHBA, CSPP1, RAB2A, RPS2, RABGEF1, RPL4, RPS6, ANKRD28,
FAM107B, COG5, SQLE, AKAP9, KMT2C, CALU, PTPN12, VMP1, B2M, FAF1, RBM39, PSME4, TBC1D10A, HIVEP2, GPR107, NPEPPS, RASA2, WRN, CTNND1, SLC20A1, SPAG9, SBF2, ERO1A, SEPTIN2, BACE2,
MARCHF6, LOX, TAX1BP1, PCMT1, CRISPLD2, UBE3C, YWHAG, IGFBP7, CUL3, MTMR3, SUCO, HSP90AB1, TXNRD1, SCAF11, OGA, CALM2, KHDRBS1, DENND5A, TMF1, HNRNPA1, YWHAE, RAP1B, LIMA1, CFDP1, EEF2,
MMAB, KHDRBS3, RBM25, DYRK1A, DIAPH1, CCND1, FNBP1L, KPNB1, WDFY2, HSPD1, GNL3, ANKRD12, DNAJC1, PITPNB, TMSB4X, SEC22A, HBS1L, TMEM123, SNX4, PPP1R15A, CMPK1, ZEB1, SEC23A, GIGYF2, DHX29

Decreased expression (100):
- FN1 (fibronectin 1)
- NDRG1 (N-myc downstream regulated 1)
- TIMP3 (TIMP metallopeptidase inhibitor 3)
- COL6A3 (collagen type VI alpha 3 chain)
- PLOD2 (procollagen-lysine,2-oxoglutarate 5-dioxygenase 2)
- COL1A2 (collagen type I alpha 2 chain)
- SPARC (secreted protein acidic and cysteine rich)
- CDH13 (cadherin 13)
- CXCL8 (C-X-C motif chemokine ligand 8)
- PSD3 (pleckstrin and Sec7 domain containing 3)
- GBE1 (1,4-alpha-glucan branching enzyme 1)
- FBN1 (fibrillin 1)
- FNDC3B (fibronectin type III domain containing 3B)
- CADM1 (cell adhesion molecule 1)
- COL5A1 (collagen type V alpha 1 chain)
- TMSB10 (thymosin beta 10)
- TGFBI (transforming growth factor beta induced)
- LTBP1 (latent transforming growth factor beta binding protein 1)
- NALF1 (NALCN channel auxiliary factor 1)
- LOXL2 (lysyl oxidase like 2)
- KCNMA1 (potassium calcium-activated channel subfamily M alpha 1)
- EXT1 (exostosin glycosyltransferase 1)
- SERPINE1 (serpin family E member 1)
- SPOCK1 (SPARC (osteonectin), cwcv and kazal like domains proteoglycan 1)
- RUNX1 (RUNX family transcription factor 1)
- IGFBP3 (insulin like growth factor binding protein 3)
- TPM4 (tropomyosin 4)
- NAV1 (neuron navigator 1)
- RBMS3 (RNA binding motif single stranded interacting protein 3)
- ENO1 (enolase 1)
- ADAM12 (ADAM metallopeptidase domain 12)
- EGFR (epidermal growth factor receptor)
- PRELID2 (PRELI domain containing 2)
- P4HB (prolyl 4-hydroxylase subunit beta)
- DPYD (dihydropyrimidine dehydrogenase)
- VEGFA (vascular endothelial growth factor A)
- ADAMTS6 (ADAM metallopeptidase with thrombospondin type 1 motif 6)
- ATXN1 (ataxin 1)
- ASPH (aspartate beta-hydroxylase)
- HSP90B1 (heat shock protein 90 beta family member 1)
- UBE2E2 (ubiquitin conjugating enzyme E2 E2)
- IER3 (immediate early response 3)
- TRIO (trio Rho guanine nucleotide exchange factor)
- F3 (coagulation factor III, tissue factor)
- CD44 (CD44 molecule (IN blood group))
- COL6A1 (collagen type VI alpha 1 chain)
- HSPA5 (heat shock protein family A (Hsp70) member 5)
- PTK2 (protein tyrosine kinase 2)
- ALCAM (activated leukocyte cell adhesion molecule)
- SUPT3H (SPT3 homolog, SAGA and STAGA complex component)
- IL6 (interleukin 6)
- PTPRG (protein tyrosine phosphatase receptor type G)
- NRP1 (neuropilin 1)
- AHNAK (AHNAK nucleoprotein)
- COL7A1 (collagen type VII alpha 1 chain)
- FTL (ferritin light chain)
- MAGI2 (membrane associated guanylate kinase, WW and PDZ domain containing 2)
- CNTN5 (contactin 5)
- STAT1 (signal transducer and activator of transcription 1)
- TRPS1 (transcriptional repressor GATA binding 1)
- IMMP2L (inner mitochondrial membrane peptidase subunit 2)
- BBX (BBX high mobility group box domain containing)
- KDM4C (lysine demethylase 4C)
- SEC61A1 (SEC61 translocon subunit alpha 1)
- BNIP3L (BCL2 interacting protein 3 like)
- DCBLD2 (discoidin, CUB and LCCL domain containing 2)
- BHLHE40 (basic helix-loop-helix family member e40)
- TNS1 (tensin 1)
- YWHAZ (tyrosine 3-monooxygenase/tryptophan 5-monooxygenase activation protein zeta)
- PTMA (prothymosin alpha)
- TBC1D5 (TBC1 domain family member 5)
- ABI3BP (ABI family member 3 binding protein)
- CANX (calnexin)
- RBFOX1 (RNA binding fox-1 homolog 1)
- KLF7 (KLF transcription factor 7)
- RPS19 (ribosomal protein S19)
- NUCB2 (nucleobindin 2)
- ARRDC3 (arrestin domain containing 3)
- ABCA1 (ATP binding cassette subfamily A member 1)
- FBXL7 (F-box and leucine rich repeat protein 7)
- TMEM165 (transmembrane protein 165)
- COL1A1 (collagen type I alpha 1 chain)
- JARID2 (jumonji and AT-rich interaction domain containing 2)
- RTN4 (reticulon 4)
- AGAP1 (ArfGAP with GTPase domain, ankyrin repeat and PH domain 1)
- TTC28 (tetratricopeptide repeat domain 28)
- IL6ST (interleukin 6 cytokine family signal transducer)
- PAPPA (pappalysin 1)
- ITPR1 (inositol 1,4,5-trisphosphate receptor type 1)
- IFIT3 (interferon induced protein with tetratricopeptide repeats 3)
- SLC22A23 (solute carrier family 22 member 23)
- RPS3 (ribosomal protein S3)
- SEMA5A (semaphorin 5A)
- SLC8A1 (solute carrier family 8 member A1)
- IFI6 (interferon alpha inducible protein 6)
- HDAC9 (histone deacetylase 9)
- RNF19A (ring finger protein 19A, RBR E3 ubiquitin protein ligase)
- FOSL1 (FOS like 1, AP-1 transcription factor subunit)
- LMAN1 (lectin, mannose binding 1)
- BCAT1 (branched chain amino acid transaminase 1)
